LJP006 A375 24H-selumetinib-10
Homo sapiens, Enrichr library LINCS L1000 Chem Pert

Set type: genes differentially expressed after treatment with a drug or compound
Resource: https://clue.io/

Up-regulated or higher (209):
FEZ1, MFAP3L, TPP1, TPD52L1, RETREG1, STON1, RARRES2, TMT1A, CXCR4, NSG1, ABLIM1, ACKR3, FOSL2, PGGHG, PBX1, GSTA4, TXNIP, PDGFD, KLHL24, MAF, HMGN3, BTG2, MEF2C, BST2, PLP1,
ALDH2, NDRG1, HTR2B, SMARCD3, JUN, SOX2, LMBRD1, C1S, BBS1, IDH1, EPHX1, BTBD3, IFITM1, SPON2, TSC22D3, CPQ, SLC67A1, SULF1, ANXA4, PELI2, MINDY1, HLA-G, EFNA1, GOLGA8B, AMZ2,
ARL6IP5, COL11A1, H2AC6, ID2, HLA-E, EPHA3, NFKBIA, TNFSF10, PIK3C2B, VTCN1, GAS1, TMEM135, FOXO4, AOPEP, NCK2, ABAT, REEP1, CCNG1, BDH2, QPRT, HLA-F, CFB, CAPN3, PLAAT3, PTGIS,
SOX4, TSPAN31, CFD, NPEPL1, MVP, RPL31, HCFC1R1, ARMCX2, NUPR1, SPATA20, HLA-DPB1, PPIC, GOLGA8H, GSN, PBXIP1, NME5, OPTN, MATN2, BEX4, OSBPL9, GSTA1, FKBP1B, HMOX1, C1R, CDKN1C,
CAPN1, NFIL3, CRYAB, PDCD4, CES2, COL14A1, DECR1, ATF3, CTSA, SLC2A3, SERPINA5, HLA-B, NOL3, IDUA, AHNAK2, NCAM1, NRCAM, EFEMP2, PLPP1, MUC1, FOSB, SERINC5, DDR1, WSB1, NME3,
AUH, PYCARD, BEX1, VAV3, TM7SF2, APOD, RPS11, YPEL5, LPAR6, CCPG1, FAXDC2, LUM, MAGED2, HLA-DRA, FRZB, IGFBP5, PLEKHB1, LXN, SCRG1, TRIM22, FDXR, PIK3R1, DCN, ORAI3, AQP1,
SELENBP1, ITM2B, TTC39A, SULT1A2, SERPINF1, GPM6B, ATP2B4, OSR2, AHNAK, TRIM2, RBP1, GOLGA8A, HLA-DRB1, RABAC1, STK38, DNAJB2, RARRES1, CITED2, CBLB, ALDH1A1, MGP, PRUNE2, RPS27L, ASCL1, SELENOP,
PDZK1IP1, PYGL, ATP1B1, PNRC1, PLAAT4, PDGFC, PBLD, VCAN, IGF1, TAGLN, NEU1, CYFIP2, SLC6A8, MYLK, CCN3, GPRC5B, CLU, POLD4, CXCL12, TP53TG1, SIDT2, ST6GALNAC2, LTBP3, SKAP2, TGFBR3,
MYL9, CDKN1A, C1RL, MAGEA3, SULT1A1, HLA-DPA1, H2BC5, ASPA, SLC35E2B

Down-regulated or lower (199):
ADORA2B AGO2 AMD1 ANO1 ANP32E APOBEC3B AREG ARHGDIA ASF1B ASPH ASPM ATAD2 AURKA AURKB BASP1 BIRC5 BOP1 BRCA1 BUB1 BUB1B CCNA2 CCND1 CCNE2 CD24 CDC20
CDC25A CDC45 CDC6 CDCA3 CDCA4 CDCA8 CDK1 CDK2 CDKN3 CEMIP2 CENPA CENPE CENPF CENPN CENPU CEP55 CIT CKS1B COL4A2 CST1 CXCL1 DBF4 DCBLD2 DDX21 DKK1
DLGAP5 DOCK4 DSCC1 DTL DUSP4 DUSP5 DUSP6 ECT2 EFHD2 EIF4E EIF4EBP1 ENC1 ENO1 EPHA2 EREG ETV1 ETV4 ETV5 EXO1 FABP5 FANCI FASN FEN1 FJX1 FOSL1
FOXM1 GAL GINS1 GINS2 GPRC5A GTPBP4 GTSE1 HBEGF HELLS HES1 HJURP HMGA1 HMGA2 HOPX HSPA8 IER3 IGFBP3 INHBA ITGB5 KIF11 KIF14 KIF15 KIF18B KIF20A KIF23
KIF4A KRT18 LIG1 LMNB1 LMNB2 MAD2L1 MAFF MAK16 MALL MCM10 MCM2 MCM3 MCM4 MCM5 MCM6 MCM7 MELK MGLL MICAL2 MKI67 MMP1 MRTO4 MSH2 MTHFD1 MTHFD2
MYBL1 MYC NCAPG NCAPH NEIL3 NEK2 NET1 NETO2 NFE2L3 NOP16 NRGN NT5E NUSAP1 ODC1 ORC1 PAICS PBK PCLAF PHLDA1 PHLDA2 PLAUR PLEK2 PMAIP1 PNP POLE2
POLR1G PRPF4 RAD51 RAD51AP1 RANBP1 RCC1 RFC2 RFC3 RFC4 RNASEH2A RRM2 RRS1 S100A9 SEH1L SHCBP1 SLC20A1 SLCO4A1 SOX9 SPC25 SPRED2 SPRY2 SPRY4 SPTAN1 SRGN SRSF7
STX1A SUV39H1 TACC3 TIPIN TK1 TLR4 TM4SF1 TMEM158 TMPO TNFRSF21 TOP2A TPM4 TPX2 TRIP13 TSPAN5 TSR1 TTK TYMS U2AF1 UBE2C UCK2 YKT6 YRDC ZWINT
